Organism: Homo sapiens
Source: Enrichr library Drug Perturbations from GEO
Set type: genes differentially expressed after treatment with a drug or compound
Resource: http://www.ncbi.nlm.nih.gov/geo/

Up-regulated or higher (387):
HLA-DMA ZNF512 DHRS1 BCL2L15 NCCRP1 FAM111B TMT1A LYST TBC1D2B COL12A1 CXCL8 RAD51C SDCBP SH3TC2 CYLD CERK PALLD LGI2 DAPP1 IL6 HCAR3 RHOBTB3 IFIH1 ZNF345 RNF182
C5orf34 MYBL1 ADAM28 ADGRG6 NUP62CL GTF2IRD2B THAP10 SERPINB8 KRT23 NLRP3 PTGR2 USP18 GOLGA7B LOX KLHDC2 DENND2C CLDN16 TCEA2 SLC60A1 OLR1 DPY19L2 ZNF844 DSCC1 SERPINB9P1 SPTSSA
TRIM29 LIFR EDN1 CLDN4 CLEC4E SLC16A12 INPP4B CD109 DDX60 STYK1 CFLAR NMNAT2 BCL6 RIPK2 PIK3R3 OAS3 DGKA PDZD2 UACA PTPN22 IL1RN DNAJC22 DDX60L ATP6V0A4 PLA2G7
PTGES GDF15 KLF7 ANTXR2 FAM13C STRIP2 SESN3 ERP27 FKBP14 WDHD1 PLAT PCMTD1 CPEB4 CD274 ADPRH SEMA3B CP SCEL CLEC2D PDCD4 NEDD4L CEP19 ABCG2 SCARNA9L CCDC110
MOSPD1 CTSS ANKRD13A CLTRN GBA1LP SAV1 LACC1 PRSS23 FLJ37201 CITED2 TMEM156 TPTE2 PGAP1 PRDM1 BPGM FLRT3 HAL MIR147B SLC35A3 MGAT4A RGS4 KLHL5 B3GALT5 SMIM14 SRPX2
SNAP25 PCED1B TGFBI DMXL2 RBP1 EFEMP1 PSTPIP2 CYP2B6 FOLR1 CYP2C18 TFAP2C LPAR1 EPS8L3 GBP3 PLAAT4 PAPSS2 CTSV TNFAIP3 INS-IGF2 MUC13 EGLN3 GRHL3 P2RX5 LACTB2 HSPA1L
RASSF2 HYCC1 ZNF93 EDNRA CXCL2 TSPAN2 TUFT1 TUBB2B GPR137C IFNGR1 CASP4 GBP5 BBS2 SAA4 APOBEC3B CD69 ZNF608 TRAF5 ABCA4 CRISPLD2 COCH KCNK1 ITM2C C3 NIPSNAP3A
CXCR4 SNORD45C CR2 HACD4 RNF19A SOS2 CRABP2 SGCE TP53INP1 RGCC CHIC2 BAMBI MNS1 OAS1 FRK PSMB9 TRPC1 RHOU CXCL5 ANKRA2 LIPH BDKRB2 GPR87 RND1 CDKN1A
LOC101929762 GPR141 ZNF667-AS1 C6orf15 LURAP1L PSMB8 IFI44 FYN ZNF829 RRAGD EBI3 LMBRD1 PAIP2B GBP2 DCLK1 ATOSA SHISAL2B ANKRD22 TMPRSS3 TNFSF10 LINC01559 GNG11 MARCHF3 PEG10 OTUD1
KLHL27 ALDH3A2 TRIM38 C1orf116 STAMBPL1 SAMD9 SFTA2 IFNAR2 RETREG1 DSE HLA-DMB CENPK CES2 PDZK1 ADGRF1 SERPINB1 IL23A PRKAA2 BABAM2-AS1 SNORA22 ARRDC3 MPZL2 NCOA7 IL37 SUGT1P1
LOC100287896 PAQR5 MLF1 OGFRL1 RAB39A LAPTM5 TNNC1 TGFB2 APOL6 PIGV BIRC3 IL10RB PTX3 SLFN5 ELOVL4 GABARAPL1 GLCCI1 TNFSF15 ARHGAP42 IFITM3 IL12A ELOVL6 LGALS9C CDH16 NCR3LG1
ULBP2 CCDC80 TFPI2 NPR3 PI3 TNFAIP6 CARD6 SOCS2 MPC1 SCML2 TM4SF4 ELL2 FANCL ABLIM1 PARP14 HSD17B2 RASSF9 VIM TXNDC16 CYP24A1 HTR1D PALMD IFITM2 SAT1 NCF2
AK3 CEMIP2 AQP3 PARP9 MOXD1 HCST RLN2 INPP1 CPM LINC02901 XKRX CSGALNACT1 ZC3H12C MAPRE3 IRAK3 PTPN13 PXDC1 CLIC5 TLCD4 SLC25A51P1 LCN2 CCNE2 LBH CSF2RA SCARNA9
ELOVL2 HMGN2P46 ATP6V0D2 HPS5 LYZ PON3 C18orf54 CAV2 ACTR3C MORN3 RASSF6 CPEB3 PHOSPHO2 GNGT2 MUC20 ARHGEF2 JAG1 ICAM2 CRYAB GPX8 FAM171B DUSP4 C4BPB CX3CL1 FBXO32
ARHGDIB CALD1 SLC2A12 ARHGEF28 UPK2 ZNF204P DUSP1 RPS6KA5 ARB2BP TMPRSS2 IL1R2 ITGB3 AMZ2P1 SQOR PFKFB2 ANXA1 MALL GEM CDC14A IGIP PFN4 LRRC31 QPCT STAP2 GPD1L
KCNK2 TMEM52B TMEM154 CPA4 ARL14 ATP10D TMEM171 UBL3 SERPINA1 PTAFR NAT1 NPNT

Down-regulated or lower (213):
MIR30C2 SNORA13 TMEM117 CCDC171 HSPB8 PEPD RABL2A PRODH MYADM H2AC16 H3C7 LRRC49 MT1M H2AC15 DLEU2 LOC100129112 TAS2R13 H3C8 H2BC8 WDR4 STX8 H4C12 H2AC7 NSD1 H2BP1
NAALADL2 UGT1A10 DPH6 STAG1 H2BC12L SNHG12 POM121C SIPA1L3 DPYD RIMS1 ASPM SLC7A11 H1-4 VPS13B H1-3 PTPRJ RAD51B MSRA H4C15 RNU4ATAC SNORD22 PSRC1 SNORD49B H3C12 H2BC20P
SNORA75 ARB2A EXOC4 H4C14 MGMT H2BC12 NBEA TAS2R19 RRP8 WNT7A CLTC-IT1 CMSS1 HOXB3 SNORD43 LRP8 KIFAP3 H2AC18 TAS2R43 NR6A1 H4C1 SIAE CCND1 RGS5 SNHG1 SNORA62
SND1-IT1 H2AC6 DIAPH2 TAS2R20 GALNT10 FGF18 LOC100130876 H2BC10 TBC1D19 SPATA17 H1-0 MALT1 FBXO36 TPK1 SNORD96A UGT2B7 FDXACB1 LRRC41 SPATA9 H3C10 TRAPPC9 ITPR2 SCFD2 H2AC4 CDC20
SNORD25 SNORD74 TYW1B NELL2 H1-2 ZNF18 SEPTIN9 MIR10A SNORD6 PPM1L H2BC17 PAX8 H2AC20 OR6B2 SNORD30 PLK1 TAF9B DTWD2 TMEM98 SLC39A11 H2AC13 ZNF25 SNORD75 CPQ ARSB
SPON1 ZNF586 COMMD10 H2BC9 TAS2R31 H2BC7 ZFX H3C13 TBC1D22A H2AC14 H2BC13 COL4A1 CCSER1 MIR221 HNRNPD CDC23 TAS2R4 WDPCP HDAC4 PRR23C ZNF254 SUN2 MIR29A H2AC25 SHH
ARHGDIA GRIP1 H2AC12 SUPT3H CD200 TAS2R14 NEK11 LEMD1 SURF1 RNLS SNORD55 SNORD14E LOC100133299 SNORA1 ROBO1 RNU5E-1 GPHN ARL15 ADGRL3 COMMD1 H2AC8 SNORA6 GPR15 MPRIP SNORD78
SNORD53 SGO2 IMMP2L PTPRG SRXN1 RNU2-1 BCAS3 FHIT OR51A4 LINC00472 H3C11 TAS2R46 CD34 H1-5 KITLG WWP2 SNORD37 FGGY HMGA2 H2BC3 H4C8 H2BC14 ITGA3 PCDH7 H2AC21
SNORD38B SNORD50B H4C2 CHLSN CIRBP H2BC11 AGRN BBS9 H4C9 RNFT2 QTMAN SEMA3D SNORA74A

Gene list: cisplatin DB00515 human GSE47856 sample 3160
Study: GSE47856
